Gene set: CPC009 VCAP 24H-BRD-K29143967-10.0
Species: Homo sapiens
Database: Enrichr library LINCS L1000 Chem Pert
Set type: genes differentially expressed after treatment with a drug or compound
Resource: https://clue.io/

Up-regulated or higher (34):
ABHD2, ADAM20, ADCK2, AKT1, AP3S2, ASMT, BAZ2A, BCLAF1, BNC2, BRD3OS, C1GALT1, CAPRIN1, CARD8, CCDC144A, CDKN2A, CDKN2D, CLPP, COMT, CPNE6, DHRS12, DSP, ELK4, ENTPD4, EPS8, FZD7,
GUCY1B1, GUCY1B2, HRH3, NTRK2, PDHX, PLS1, TMEM74B, ZNF646, ZWINT

Down-regulated or lower (25):
ABHD6, ADCY7, AFF1, APOC4, BRCA2, CCDC85B, CCL17, CD4, CLU, DTX2, FRZB, HDAC6, HTR5A, ITCH, JPT2, KRT5, LDB3, LOX, MAN2B1, MIA2, MLEC, RETREG2, RNMT, ZNF787, ZNHIT3
